Organism: Homo sapiens
Source: Enrichr library LINCS L1000 Chem Pert Consensus Sigs
Set type: genes differentially expressed after treatment with a drug or compound
Resource: https://maayanlab.cloud/sigcom-lincs/#/Download

Up-regulated or higher (246):
ABLIM1, ACADVL, ADA, ADAMTS1, ADAMTS5, AGR2, AK1, AKR1B10, AKR1C3, AKR7A2, ALDH3A1, ALDH3A2, AMDHD2, ASF1B, ASNS, ASPN, ASS1, ATF3, ATP6V0E2, ATP6V1D, ATP6V1F, BAG2, BCL7B, BEX3, BTG2,
C1S, CADM1, CCND3, CCNE1, CCNE2, CD2, CD58, CD69, CD9, CDC25A, CDC45, CDC6, CDK1, CDK2, CDKN1A, CENPU, CES2, CHAC1, CKM, CLIC3, CLU, COL14A1, CRY1, CTSK, CXCL10,
CXCL13, CYB5R1, DCK, DDB2, DEGS1, DEPP1, DES, DNAJC9, DONSON, DSP, DST, DTL, DUSP14, DUSP5, DUT, EGR1, ELP5, EMP1, EPHA2, EZH2, FANCG, FAS, FBLN1, FDXR, FEN1,
FHL1, FHL2, FKBP11, FMOD, FOSB, FOSL1, FXYD3, FXYD6, GADD45A, GALE, GCH1, GDF15, GEM, GJA1, GLRX2, GNAS, GPC4, GPX1, GSAP, GSDME, GSTA4, GZMA, HERC5, HLA-B, HOPX,
HPGD, HSPA4L, IDH3A, IFI27, IFI44, IFI44L, IFI6, IFIT1, IGFBP2, IL13RA2, IL1RN, IL32, INPP1, IRF9, ISG15, ITM2A, JCHAIN, JUNB, KLF4, KLHL41, KRT13, KRT14, KRT16, KRT17, KRT6A,
KRT6B, KRT7, LGALS8, LGR5, LIF, LIG1, LIMA1, LY6D, LYPD3, MCM5, MEA1, MICALL1, MLLT11, MLPH, MPC2, MPDU1, MTCL1, MUC5B, MX1, MXRA7, MYBL2, MYBPC1, MYL6B, NAT1, NBL1,
NDRG4, NNT, NPY, NUCB2, NUPR1, NXN, OAS2, OLFML2A, PALLD, PCLAF, PDLIM4, PEA15, PERP, PI3, PKP1, PLAGL1, PLAT, PLAU, PLCB3, PLD3, PMAIP1, PNP, PPIC, PRF1, PROCR,
PTN, PTP4A1, RAB27A, RAD51AP1, RAD51C, RAMP1, RBM48, RECQL, REEP1, REG1A, RELB, RFC2, RFC4, RGS2, RPA2, RRM2, RSAD2, S100A14, S100A2, S100A7, S100A8, S100A9, SEL1L3, SERPINB9, SERPINI1,
SESN1, SFN, SGCB, SH3GLB2, SIK1, SLC20A1, SLC25A1, SLC25A4, SLC2A6, SLURP1, SMCO4, SOCS1, SPINK2, SPRR1A, SPRR1B, SPRR2B, TAP1, TAX1BP3, TCEAL9, TFF3, TGM2, TIMELESS, TJP2, TKTL1, TMEM106C,
TMEM14A, TNFRSF10B, TNFRSF12A, TNFSF10, TP53I3, TPD52, TPST2, TRIAP1, TSPAN6, TTN, TUBB2A, TYMP, TYMS, UPP1, USP18, VLDLR, VPS45, XAF1, ZEB1, ZMAT3, ZWINT

Down-regulated or lower (238):
ABCC4 ACSM3 ADD3 ADGRA3 AGO2 AHSG AK4 ALB ALCAM ALDOA ANKRD10 ARFGEF1 ARID1A ARL6IP1 ASCL1 ASPM ATIC AURKA BCLAF1 BNIP3L BRD7 BRD8 BUB1 CAB39 CANX
CBX3 CCNB2 CCNF CCT6A CDC20 CDCA3 CDCA8 CDKN1B CDV3 CENPE CENPF CGA CHD1 CHD4 CHD7 CIRBP CKS2 CLC CLDN8 CNOT6 COL2A1 CPSF6 CRABP1 CRYZ CSGALNACT1
CUL4A CYP4B1 DARS2 DDX21 DEFA4 DEPDC1 DHRS3 DIAPH2 DLGAP5 EBAG9 EBNA1BP2 EIF3A EIF3E EIF4B EIF5 EIF5B ELANE EML4 ENO1 EPCAM ESRP1 FHOD3 FOLR1 FRMD4A FTH1
FUBP1 G3BP1 GLDC GPRC5B GPSM2 HEPH HEY1 HMGB2 HMMR HNRNPA2B1 HNRNPA3 HNRNPK HNRNPM HOXC6 HSP90AB1 HSPA1A HSPA4 HSPA6 HSPA8 HSPD1 HSPE1 IFRD2 IK INSR IRAK3
IRS2 IRX5 KDM3A KDM3B KIF14 KIF18A KIF20A KIF23 KIF4A KPNA2 LARP1 LBR LCN2 LDAH LEFTY1 LIN28A LMNB1 LRRFIP1 LY75 MAGEA3 MAGEA6 MARCKS MAT2A MATR3 MBD2
MBNL1 MGAM MKI67 MMP9 MPZL1 MS4A3 MT1F MT1G MT1H MT1HL1 MT1X MTDH MXI1 MYC MYCN NANOG NCOA3 NDC80 NDNF NDRG1 NEK2 NOLC1 NOP16 NR1D2 NR2F6
NRP1 NT5E NUDT4 NUP93 OLFM1 OSBPL11 PABPC3 PAK2 PCDH9 PDCD4 PDE8A PDGFC PDZD8 PFKFB3 PGK1 PHIP PIK3CB PIMREG PLCB1 PLIN2 PLK1 PNN PODXL POLR3E PPIP5K2
PPP1CB PPP2R3C PPP2R5C PROM1 PSRC1 PTGER2 PTK2 PTTG1 QPRT RAB21 RAP2A RARRES1 RBM47 RBMX RHOBTB3 RNASE2 RNF44 RREB1 RSBN1 RSL1D1 SCD SEC62 SEH1L SEL1L SEPHS1
SERINC5 SET SFPQ SINHCAF SLC16A5 SLC35E2B SMARCC1 SNRPB2 SORL1 SOX10 SPAG5 ST6GAL1 TASP1 TBL1XR1 TCERG1 TF TFAP2C TFPI TKT TMEM243 TMT1A TNC TRIM44 TSPYL5 TTK
UBE2C UBR5 VPS13C YWHAB YWHAE YWHAZ ZBTB10 ZC3H13 ZC3H7A ZFC3H1 ZMYM3 ZMYND8 ZNF165

Gene set: Fdcyd
